# CPC004 HA1E 24H-amcinonide-10.0

Organism: Homo sapiens
Source: Enrichr library LINCS L1000 Chem Pert
Set type: genes differentially expressed after treatment with a drug or compound
Resource: https://clue.io/

Up-regulated or higher (29):
- HNRNPA3 (heterogeneous nuclear ribonucleoprotein A3)
- IL16 (interleukin 16)
- DAG1 (dystroglycan 1)
- TRIM13 (tripartite motif containing 13)
- DUSP3 (dual specificity phosphatase 3)
- GLP2R (glucagon like peptide 2 receptor)
- TBPL1 (TATA-box binding protein like 1)
- KLHL27 (kelch like family member 27)
- TIMELESS (timeless circadian regulator)
- ARID5B (AT-rich interaction domain 5B)
- ABCC6 (ATP binding cassette subfamily C member 6)
- EXT1 (exostosin glycosyltransferase 1)
- ABCC8 (ATP binding cassette subfamily C member 8)
- SLC5A6 (solute carrier family 5 member 6)
- ADRA2A (adrenoceptor alpha 2A)
- DUT (deoxyuridine triphosphatase)
- COPZ2 (coat protein complex I subunit zeta 2)
- BTBD2 (BTB domain containing 2)
- CRTC3 (CREB regulated transcription coactivator 3)
- BCL2 (BCL2 apoptosis regulator)
- ADRA2B (adrenoceptor alpha 2B)
- IDE (insulin degrading enzyme)
- TLE1 (TLE family member 1, transcriptional corepressor)
- CRY2 (cryptochrome circadian regulator 2)
- AURKA (aurora kinase A)
- HUNK (hormonally up-regulated Neu-associated kinase)
- ANK1 (ankyrin 1)
- GATA3 (GATA binding protein 3)
- LGR5 (leucine rich repeat containing G protein-coupled receptor 5)

Down-regulated or lower (35):
NPEPL1, COCH, KAT7, AKAP13, NPM1, AKR1C1, PTPRC, GPR85, RREB1, HFE, CDC14B, CEP164, CDK3, NR3C1, RPA1, PPP1R14B, ZNF83, KHDRBS3, CDKN2D, GREM2, CD44, DEFB1, LMX1B, H2BC8, ETF1,
IGFBP1, FAP, LHCGR, DDX5, REEP4, GPRASP3, STAMBP, ARID4B, IDH2, ZNF821
